# ACVR1B

Organism: Homo sapiens
Source: Harmonizome dataset LINCS L1000 CMAP CRISPR Knockout Consensus Signatures
Set type: gene perturbation
Association: gene-gene associations by differential expression of gene A following perturbation of gene B
Measurement: gene expression by L1000 assay

activin A receptor, type IB. This gene encodes an activin A type IB receptor. Activins are dimeric growth and differentiation factors which belong to the transforming growth factor-beta (TGF-beta) superfamily of structurally related signaling proteins. Activins signal through a heteromeric complex of receptor serine kinases which include at least two type I and two type II receptors. This protein is a type I receptor which is essential for signaling. Mutations in this gene are associated with pituitary tumors. Alternate splicing results in multiple transcript variants.[provided by RefSeq, Jun 2010] (NCBI Entrez Gene Database, 91)

Increased expression (250):
AMIGO2, SLC38A1, CITED2, AKR1C3, DAPK1, FZD6, ADAM10, OXTR, DKK1, B3GNT2, CD200, GNA11, CLPX, IFRD2, MFAP5, GLG1, ME2, EIF5B, HSD17B2, CXCL11, TXNDC9, GAS1, DNAJA3, XIC, TFPI2,
CCL14, EXOC5, NT5E, IFI44L, PRNP, INSR, KIF14, LMAN1, ALDH1A1, MN1, SHB, IDH3A, SMC1A, LEPROT, HACD3, PCNA, CEP55, NLGN4X, SPIN1, UBR7, DDX21, RBMS1, CD58, IDH2, BRD4,
CLDN10, BCAT1, RNFT1, CXCL9, NCK1, CCN2, ADGRL2, SLC35D1, HIPK3, ELANE, HOOK1, SNX7, LRRFIP1, SLC39A8, SEC62, PLS1, BMAL2, CLEC2B, ACAT1, MYO5C, EPS8, CNIH4, TIMM9, GALNT14, FAM120A,
OSMR, CDC20, ANXA1, ARHGAP29, THOC2, SRC, EMX2, PPP2R5E, CPVL, NRBF2, ERGIC2, DRAM1, UPK1B, SGPP1, TMOD3, PAWR, TSPAN12, CEACAM6, TPD52L1, ANPEP, STOM, GRAMD2B, S100A12, HPSE, CYRIA,
ABHD17B, PIP5K1B, TMEM126B, ELP1, MAN2A1, ARL5A, MPZL2, KANK1, HSPD1, SRSF1, PKP2, HPRT1, GABRP, DDX42, VSIG4, CDS1, MYO6, AGPAT5, MCM10, BTBD3, ESR1, CSRP3, TPBG, PTTG1IP, SPINK1,
KCNN4, PHACTR2, RANBP9, MTHFD1, PRTN3, DEFA4, TNFAIP6, PPP1R3C, AFG2B, GPI, H1-0, FAM3C, IL1R1, SYT1, DCBLD2, CLDN1, ELF5, RBPMS, GRAMD1C, ATP6V1G1, RPL10, CRISP3, INAVA, TENT5A, NECTIN3,
SLC35E1, SPDL1, HPGD, SCNN1A, FOXO1, PLAU, MYH11, PROM1, GATA6, DMD, CPM, PIEZO1, CD9, LGR4, MRPL18, SLC26A2, MAP2K1, WT1, MTDH, RAD51AP1, ANXA3, ZNF91, LAMA3, AK4, EDRF1,
AGPS, ZNF124, ACTN1, HS2ST1, RPS6KA2, IPO9, DDIT3, RAD23A, SLC2A5, GBP2, TRIM22, IMPA2, ARHGEF10, RPE, IDE, PODXL, AKR1C1, TFDP1, LMO2, HSPA14, HSPA4L, AHCYL1, CHD9, S100P, RC3H2,
RPRD1A, CHAC1, USP6NL, CEACAM8, ZWILCH, GRHPR, EGFR, IARS1, PSAT1, VNN1, ACSL1, RIDA, FOLR1, DONSON, C1orf116, CDS2, RAB23, SLBP, SORL1, GFPT1, SLC16A1, FLRT3, SCEL, FNDC3B, ID2,
TMPRSS2, PLOD2, PSCA, TWSG1, DCAF10, SYNJ2, TASOR2, KLK10, SMU1, B4GALT1, PMAIP1, ATP6V0A2, NDUFB6, TRAM1, GGCX, PAXBP1, TMEM47, SLC6A14, ATAD2, GBP1, PTGER3, AKR1C2, MINDY2, RAB14, DPP8

Decreased expression (249):
HMGCS1, RPS4Y1, LEF1, MAF, AQP3, MAGEA3, CSTA, NTRK2, FCGBP, CXCL8, LTF, IKBKE, CDC42, CD36, KRT13, PTGDS, NUSAP1, IFI6, RGS1, COXFA4L2, PDLIM1, ZNF652, PRAME, PIP, NELL2,
ADD3, SLC16A6, HAT1, CFB, DSP, CRABP1, CCL19, TBX3, SCD5, SERPINE2, CCP110, CTNNB1, OLFM4, S100A11, LTB, RNASE6, COL9A3, KDM5D, LGR5, IL7R, JCHAIN, STC1, SRGN, NRN1, ZMYM2,
SCUBE2, TCF7, KRT19, MAP2K6, GRIA2, EIF1AY, CLIC3, CYP1B1, NAMPT, CXCL13, SPRED2, MSMO1, FKBP11, TYRP1, IGFBP2, SNCAIP, CRIP1, STK10, PRPS1, SORD, TGFBI, LSM5, PIP4K2A, TBC1D4, SELENBP1,
PCOLCE, IGFBP4, LCK, SERINC5, SORBS2, PRF1, FIS1, PKIA, ZIC1, CX3CR1, AGTR1, NKX3-1, TFF3, CALML3, CYP51A1, MFAP2, BMP7, ATOX1, SAT1, SLC4A4, CYBA, CD320, ARMCX6, OPHN1, S100A2,
NID2, BASP1, DACH1, TP63, PTP4A2, DCT, UBE2E3, MAN1C1, USP48, CFD, MAGEA12, NES, KRT15, TNFRSF1B, EMID1, DCK, CCNB1, CDH1, SERPINI1, PENK, AKR7A2, MDK, TFRC, SPON2, UCP2,
MAP4K4, PHLDA1, IL11RA, PRDX2, PGGHG, PHLDA2, ELN, GPR183, PJA1, PDE1A, F12, MLF1, PLXND1, RUNX3, SSX1, SAR1A, CRABP2, CUTA, PBXIP1, CES1, LYPD3, FGFR3, DLK1, HNRNPH2, CLEC7A,
SPCS3, CD3E, CD52, ACP5, SERPINA3, MAOA, TUBB2A, TARP, NDRG3, CLU, FKBP9, GOLGA8H, SERPINF1, CAPN3, PMEL, TYR, MAGEA1, FABP5, NUAK1, APOLD1, ANOS1, APOBEC3B, XYLT1, FLNC, ARHGEF40,
CAVIN3, MLPH, KRT14, BIRC2, CES3, COL16A1, NPIPB3, IRF7, ATP6V0E2, SNAI2, POLR1D, CACNA1A, CCL17, ZAP70, UGDH, KRT5, EFEMP2, GRSF1, GSTA4, POU2AF1, APOC2, CCL21, COPZ1, COL14A1, LRRN3,
ITGAM, MARCKS, HSD17B8, TPST2, COX7A1, CDC42SE1, LIMA1, LXN, IFITM2, CHMP7, IL6, LGALS1, S100A7, CPA3, GPATCH8, KLK3, CD44, PITPNC1, SIGIRR, CD3D, ABCA5, BIRC3, RTN2, NYNRIN, PUF60,
EFHD2, CD27, TPPP3, HEY1, IL2RB, ZNHIT1, TAPBP, CHI3L2, GAL, SELENOP, RGCC, NBL1, CXCL12, ST6GALNAC2, ATP5F1E, NEFM, LHPP, TAC1, PGD, ADRB2, MXRA8, HSD17B11, BTN3A1, SOX10

Link: https://ncbi.nlm.nih.gov/gene/91
